# ozagrel-5983

Organism: Homo sapiens
Source: Harmonizome dataset CMAP Signatures of Differentially Expressed Genes for Small Molecules
Set type: small molecule perturbation
Association: gene-small molecule associations by differential expression of gene following small molecule perturbation
Measurement: gene expression by microarray

Increased expression (99):
- IRF2BP1 (interferon regulatory factor 2 binding protein 1)
- TIMM17A (translocase of inner mitochondrial membrane 17A)
- ATP2B4 (ATPase plasma membrane Ca2+ transporting 4)
- CLTC (clathrin heavy chain)
- KCNJ5 (potassium inwardly rectifying channel subfamily J member 5)
- DNAJB12 (DnaJ heat shock protein family (Hsp40) member B12)
- STOM (stomatin)
- CALML3 (calmodulin like 3)
- TM2D1 (TM2 domain containing 1)
- ZNF440 (zinc finger protein 440)
- ABCF2 (ATP binding cassette subfamily F member 2)
- GOLGA8A (golgin A8 family member A)
- RHBG (Rh family B glycoprotein)
- TRD (T cell receptor delta locus)
- NNAT (neuronatin)
- ACTN2 (actinin alpha 2)
- ARID3B (AT-rich interaction domain 3B)
- KDM8 (lysine demethylase 8 (putative))
- CCDC71 (coiled-coil domain containing 71)
- G0S2 (G0/G1 switch 2)
- NXPE3 (neurexophilin and PC-esterase domain family member 3)
- CAMK1 (calcium/calmodulin dependent protein kinase I)
- TMEM143 (transmembrane protein 143)
- ZDHHC8BP (ZDHHC8B, pseudogene)
- FUT7 (fucosyltransferase 7)
- COL4A3 (collagen type IV alpha 3 chain)
- PTCH2 (patched 2)
- INPP5B (inositol polyphosphate-5-phosphatase B)
- H3C11 (H3 clustered histone 11)
- ARNT (aryl hydrocarbon receptor nuclear translocator)
- TNFSF10 (TNF superfamily member 10)
- MET (MET proto-oncogene, receptor tyrosine kinase)
- TRIM21 (tripartite motif containing 21)
- ABCB8 (ATP binding cassette subfamily B member 8)
- CDH6 (cadherin 6)
- PPP2R5B (protein phosphatase 2 regulatory subunit B'beta)
- TUBA4B (tubulin alpha 4b)
- TSPAN9 (tetraspanin 9)
- BGN (biglycan)
- FGFBP1 (fibroblast growth factor binding protein 1)
- PRR5 (proline rich 5)
- ALOX12 (arachidonate 12-lipoxygenase, 12S type)
- SUGP1 (SURP and G-patch domain containing 1)
- SERPINE2 (serpin family E member 2)
- ABCA1 (ATP binding cassette subfamily A member 1)
- ZNF507 (zinc finger protein 507)
- ATP2A3 (ATPase sarcoplasmic/endoplasmic reticulum Ca2+ transporting 3)
- TGM2 (transglutaminase 2)
- MDM2 (MDM2 proto-oncogene)
- NR2F1 (nuclear receptor subfamily 2 group F member 1)
- ASCL1 (achaete-scute family bHLH transcription factor 1)
- TUBA3C (tubulin alpha 3c)
- MPP3 (MAGUK p55 scaffold protein 3)
- RAPGEF5 (Rap guanine nucleotide exchange factor 5)
- GP6 (glycoprotein VI platelet)
- NID1 (nidogen 1)
- SECTM1 (secreted and transmembrane 1)
- PFKFB2 (6-phosphofructo-2-kinase/fructose-2,6-biphosphatase 2)
- EPOR (erythropoietin receptor)
- UBA6 (ubiquitin like modifier activating enzyme 6)
- TRBC1 (T cell receptor beta constant 1)
- HLA-C (major histocompatibility complex, class I, C)
- SRSF7 (serine and arginine rich splicing factor 7)
- RFTN1 (raftlin, lipid raft linker 1)
- NPC1 (NPC intracellular cholesterol transporter 1)
- EDNRA (endothelin receptor type A)
- CSHL1 (chorionic somatomammotropin hormone like 1)
- USB1 (U6 snRNA biogenesis phosphodiesterase 1)
- NOL10 (nucleolar protein 10)
- LZTS3 (leucine zipper tumor suppressor family member 3)
- ZNF419 (zinc finger protein 419)
- PNMA8A (PNMA family member 8A)
- CNOT9 (CCR4-NOT transcription complex subunit 9)
- CD58 (CD58 molecule)
- ALDH1B1 (aldehyde dehydrogenase 1 family member B1)
- LILRB3 (leukocyte immunoglobulin like receptor B3)
- SNX13 (sorting nexin 13)
- RARRES2 (retinoic acid receptor responder 2)
- SLC66A1 (solute carrier family 66 member 1)
- LIMK1 (LIM domain kinase 1)
- ZNF771 (zinc finger protein 771)
- FN1 (fibronectin 1)
- RUNX1T1 (RUNX1 partner transcriptional co-repressor 1)
- MICALL1 (MICAL like 1)
- TMOD1 (tropomodulin 1)
- FRMD8 (FERM domain containing 8)
- MIR622 (microRNA 622)
- GRIK5 (glutamate ionotropic receptor kainate type subunit 5)
- PCDHB13 (protocadherin beta 13)
- SLC4A1 (solute carrier family 4 member 1 (Diego blood group))
- VCAN (versican)
- TRIM3 (tripartite motif containing 3)
- SLC35D1 (solute carrier family 35 member D1)
- SLC35E2A (solute carrier family 35 member E2A (pseudogene))
- OR1D2 (olfactory receptor family 1 subfamily D member 2)
- EFNB3 (ephrin B3)
- ZNF442 (zinc finger protein 442)
- CHRNE (cholinergic receptor nicotinic epsilon subunit)
- APP (amyloid beta precursor protein)

Decreased expression (99):
CHMP7 ALG12 GMPR PDK1 ARHGDIG TRIM16 KCTD7 ZNF721 CHRM3 DSPP FCHO1 GRWD1 RNF170 IRAK4 APLP1 TLN1 SCN1B DNAJC22 SPRY2 HOXD11 GTF2H3 MOCS3 PIP5K1C GUCY1B2 RPAP2
DAPP1 PLCB3 HP1BP3 ZFP37 NDST2 FAAP24 TOP6BL ZNF652 UNC119 ZNF329 ATP8B2 CORT CHST10 RFWD3 HYI GABRA2 ZNF430 TRPM4 HIRA HOXA4 ATP8B1 JMJD4 GAMT TMEM183A CTNNBIP1
SNAPC2 CSF1R TRMT2B SUZ12P1 IFI6 CCNO TRMU ONECUT2 ZNF91 CLN6 OPA3 MBNL3 SLC37A1 GINS4 OPRPN RSPH14 GUSBP3 XRCC2 EPB41L5 CHST8 TIMM50 IPO8 LRFN3 LRRC61 CGREF1
FGL1 VPS33A INO80D PHACTR4 TAP1 MUM1 NDUFAF7 ARMC6 MTMR12 RPL13P5 CCDC9 GRB7 PDE12 POM121 SIRAL2 KREMEN2 MBOAT2 ZNF428 MVD NALF2 UBE2L6 FBRS KANSL1L CHKB
